Set: LJP008 PC3 24H-GSK-461364-3.33
Species: Homo sapiens
Database: Enrichr library LINCS L1000 Chem Pert
Set type: genes differentially expressed after treatment with a drug or compound
Resource: https://clue.io/

Up-regulated or higher (49):
- ABCG1 (ATP binding cassette subfamily G member 1)
- AGR2 (anterior gradient 2, protein disulphide isomerase family member)
- ANPEP (alanyl aminopeptidase, membrane)
- APOD (apolipoprotein D)
- AURKA (aurora kinase A)
- AZGP1 (alpha-2-glycoprotein 1, zinc-binding)
- CCL18 (C-C motif chemokine ligand 18)
- CD14 (CD14 molecule)
- CD59 (CD59 molecule (CD59 blood group))
- CHI3L1 (chitinase 3 like 1)
- COL4A1 (collagen type IV alpha 1 chain)
- COL4A2 (collagen type IV alpha 2 chain)
- COL5A1 (collagen type V alpha 1 chain)
- COTL1 (coactosin like F-actin binding protein 1)
- CXCL5 (C-X-C motif chemokine ligand 5)
- EEF1A2 (eukaryotic translation elongation factor 1 alpha 2)
- EFEMP1 (EGF-like fibulin extracellular matrix protein 1)
- ELL2 (elongation factor for RNA polymerase II 2)
- EPB41L4B (erythrocyte membrane protein band 4.1 like 4B)
- F13A1 (coagulation factor XIII A chain)
- GNAI1 (G protein subunit alpha i1)
- GOLM1 (golgi membrane protein 1)
- GSTM3 (glutathione S-transferase mu 3)
- HOMER2 (homer scaffold protein 2)
- JMJD6 (jumonji domain containing 6, arginine demethylase and lysine hydroxylase)
- KDM5B (lysine demethylase 5B)
- KRT14 (keratin 14)
- LPL (lipoprotein lipase)
- MEF2C (myocyte enhancer factor 2C)
- MT1M (metallothionein 1M)
- MTSS1 (MTSS I-BAR domain containing 1)
- OLFML2B (olfactomedin like 2B)
- PADI2 (peptidyl arginine deiminase 2)
- PAPSS2 (3'-phosphoadenosine 5'-phosphosulfate synthase 2)
- PLK1 (polo like kinase 1)
- PMP22 (peripheral myelin protein 22)
- POSTN (periostin)
- RGS1 (regulator of G protein signaling 1)
- SDC4 (syndecan 4)
- SHCBP1 (SHC binding and spindle associated 1)
- SLC26A3 (solute carrier family 26 member 3)
- SLC39A8 (solute carrier family 39 member 8)
- TIMP3 (TIMP metallopeptidase inhibitor 3)
- TNC (tenascin C)
- TNNC1 (troponin C1, slow skeletal and cardiac type)
- TNNT1 (troponin T1, slow skeletal type)
- TUSC3 (tumor suppressor candidate 3)
- VSIG4 (V-set and immunoglobulin domain containing 4)
- XIST (X inactive specific transcript)

Down-regulated or lower (33):
- ANKRD10 (ankyrin repeat domain 10)
- ANXA4 (annexin A4)
- ATM (ATM serine/threonine kinase)
- C7 (complement C7)
- CASP1 (caspase 1)
- CCL20 (C-C motif chemokine ligand 20)
- CD24 (CD24 molecule)
- COX11 (cytochrome c oxidase copper chaperone COX11)
- CRKL (CRK like proto-oncogene, adaptor protein)
- EIF2S3 (eukaryotic translation initiation factor 2 subunit gamma)
- ERLIN1 (ER lipid raft associated 1)
- HBB (hemoglobin subunit beta)
- HIRA (histone cell cycle regulator)
- HOXB2 (homeobox B2)
- HOXB6 (homeobox B6)
- ID2 (inhibitor of DNA binding 2)
- MCM3 (minichromosome maintenance complex component 3)
- NRN1 (neuritin 1)
- PCNA (proliferating cell nuclear antigen)
- PTGIS (prostaglandin I2 synthase)
- PTPRO (protein tyrosine phosphatase receptor type O)
- SLC75A1 (solute carrier family 75 member 1)
- SPRY2 (sprouty RTK signaling antagonist 2)
- TFAP2B (transcription factor AP-2 beta)
- TFRC (transferrin receptor)
- THBS2 (thrombospondin 2)
- TM9SF3 (transmembrane 9 superfamily member 3)
- TNFAIP8 (TNF alpha induced protein 8)
- TOPBP1 (DNA topoisomerase II binding protein 1)
- UCP2 (uncoupling protein 2)
- YME1L1 (YME1 like 1 ATPase)
- YWHAE (tyrosine 3-monooxygenase/tryptophan 5-monooxygenase activation protein epsilon)
- ZFPM2 (zinc finger protein, FOG family member 2)
